# ZNF655

Organism: Homo sapiens
Source: CM4AI KOLF21J CRISPRi Gene Perturbation Atlas, Harmonizome

Up-regulated genes (194):
DRGX, COL20A1, AHCY, OAS1, IL19, RBBP7, EPHB3, STEAP4, SDR16C5, RACK1, UBE2M, NTSR2, TRAF3IP3, NWD2, POLD2, NR0B1, CLRN2, EFCAB3, C19orf18, AIPL1, PRB4, EIF4E1B, CST7, PRTN3, CABP7,
ARHGAP30, EVPL, MEPE, CNGB1, PRODH, RPL34, TTR, CRX, PTGER3, C1QTNF9B, CXCL16, LRRTM3, NRGN, LRRN4, ZNF492, POU2AF1, PGR, EXOC1L, RP1, EIF5AL1, NFE2, ATP5MC2, SNRPD3, TNFSF13, SARS1,
UCN, DSC1, CELA2A, SLC25A41, CXCL13, SDSL, DGAT2L6, MS4A15, TEX46, EFEMP2, AMER2, PIH1D1, RPL39, FOSB, EDDM3B, GSTM5, PCDHA5, TMEM156, GINS2, C5AR2, CEBPA, RPS12, B4GALNT2, CHCT1, IDI2,
TUBB4B, ZNF765, MRPL11, C17orf113, SDS, GPR26, ALAS2, ITIH6, FABP2, CDH19, EMP1, GOLGA8N, RNASEH2B, FABP12, DYTN, RGS9BP, ACR, PCDHGB5, PI4KA, CDK5RAP1, RPL12, TUBA3E, MAPK8IP2, APP, SPATA22,
GATA6, SMIM43, SNX31, ARL17A, CCN6, DEFB134, SPCS1, TRIM29, MYH13, NUTM2F, AGFG2, RPS17, DDX53, MSX1, PAX3, XTBD1, AGAP2, DLX3, SMIM22, C8orf89, RPL37A, PLVAP, IL12A, MUC20, RPL41,
IL10RA, COX7A2, NME3, ITGBL1, SMLR1, CGB2, HMGA1, RAB40A, C6orf118, ETV2, PDE6C, ELFN2, FFAR4, C22orf31, HSP90AB1, SCARA5, SYPL1, SPMIP9, DIPK1C, NUTM2A, FGFBP1, OVOL1, ZFPM1, SLC22A11, PADI1,
RPS20, PRSS55, ASIC5, CHMP3, DEK, NFILZ, LAMA5, NHLRC1, ISM2, KLRF1, MACROD2, LRRC24, NTRK2, GOLGB1, SH3TC1, TGM2, RIPK3, MMEL1, WBP2, LTB4R2, ANKS1A, GGN, SPATA31H1, TRAPPC5, PTH,
TOMM22, OR2J2, FTL, MSMO1, CGB7, ADAM11, DIPK1B, LAMA4, PMP2, CSF1R, XYLT1, ATP13A4, RDH8, CCDC154, LRG1, MYH15, FAHD2A, C1QTNF9, RPS8
